TMEM147
Homo sapiens, Harmonizome dataset CM4AI KOLF21J CRISPRi Gene Perturbation Atlas

transmembrane protein 147.  (NCBI Entrez Gene Database, 10430)

Set type: gene perturbation
Association: gene-gene perturbation associations by differential expression of gene A following perturbation of gene B
Measurement: gene expression by RNA-seq

Increased expression (225):
GFI1B, B3GNT8, DRICH1, DRD2, RGPD6, CDK20, GNAT3, CHRM4, CORO1A, CBLN3, CDHR5, GATA5, TM4SF1, RASSF6, CPLX4, BTG4, CPNE8-AS1, ICAM4, LAMB3, MZB1, SLA2, MYL3, IL22RA1, OPRL1, LRG1,
CCDC83, OLIG2, SLC6A2, FETUB, SCGN, SGPP2, TPRX1, MS4A4E, MUC1, SPINK6, DIRAS2, DDX53, ADAM29, LUZP4, HBZ, SETSIP, C1GALT1C1L, PRR22, RLN3, KCNE2, TNS4, FAM9B, TRPV6, BIRC7, ANKRD34A,
ALPK2, DPPA3, MYOM2, PARP3, FAM240C, KRT86, SPRR2F, ASB9, BDKRB1, DYNLRB2, TSGA10IP, DYNAP, LTA, PRG4, TAS2R60, AVPR1A, ARMH2, MAJIN, SPATA46, TRARG1, EPOP, IRAG2, ERVW-1, OTOA, GBP6,
GPR85, ZAR1L, CLEC3A, OAS3, RS1, DDX47, GJA3, HRH4, PLEKHG7, SLFN11, MYO7A, AMBP, AMBN, VCX3B, MS4A13, GJD4, RASAL3, C1QTNF9, GZMM, AWAT2, IL6, NR1I3, TNFRSF13B, RGSL1, FIBIN,
ENTPD8, C2CD4A, CSRNP1, EVPLL, HTR2A, ITGA8, CPO, CHI3L2, SIAH3, SLC31A2, LY6G6C, CDH19, SLC47A2, LRRC36, HAMP, HBE1, SOWAHA, HSD17B13, TMEM132D, HCRT, TNN, FNDC9, ITGBL1, CYSLTR1, CLDN34,
HAVCR1, FSHR, BATF2, GH2, SERPINC1, ERVV-2, OR4M2, POPDC2, KCNA2, NPY2R, HSFX2, GOLGA8N, GALNT5, NLRP4, GCNT3, NPR3, NR2F1, EFCC1, INSM1, CD80, ZBED6, PIK3R6, KCNV1, CCDC166, PSMA8,
SYNGR4, AMDHD1, PPP1R3A, TMPPE, OR13A1, SLC2A1, SCIMP, XIRP2, CBX3, SACK1D, DGCR8, CTSO, ZNF107, TSSK6, SEMA4F, OSBPL9, GLMP, MMP15, RALYL, IDH2, HELB, SLC25A41, CYP2E1, GOLGA6L4, TEKT5,
CLEC16A, HNRNPC, HYAL2, PITHD1, TRAPPC4, HMGA1, LAMTOR2, SMAD2, RUMY3, DUSP18, PDGFRA, CHRNB4, CFAP100, HRC, IKZF2, TMED9, STK33, BCAS1, SLC51B, PRR19, NLRC4, GBE1, RANGAP1, RBL2, ATXN7L3B,
G3BP2, GCFC2, CLCN1, PHPT1, SLC9A9, ABHD17A, CAPN7, INSC, CARNMT1, LAMTOR4, NPC2, CHRNA5, YJU2B, ZP3, DTWD1, ALDH1A3, CDX4, PYGL, MTMR10, NUDCD3, FASTKD3, C10orf143, PRP4K, THYN1, FTO

Decreased expression (100):
CACNA1I, PARVG, PTAFR, H4C11, HSD11B1, CFAP126, TNNI3K, LGALS7B, NLRC3, DCAF12L2, DCAF4L1, GSTT2B, HAUS6, PTGER3, FUT3, ADH6, TRPM2, GLB1L, GFY, ABTB1, SPI1, SPEF2, FIMP1, RASD2, P2RX3,
MROH5, COL17A1, MIP, SYNGR3, BCL6B, SEC23A, TMED6, TMEM147, CRTC2, HEMK1, PCID2, ZCCHC17, COQ8B, SLC61A1, KANTR, MSL3, PRKACB, ING1, CDK1, JAGN1, CHRNA4, GUCY1A2, PTP4A3, PTPN1, CDC14A,
FZD8, PRR7, SPECC1, SYVN1, BUD13, FBXO2, SMIM18, SLC22A17, ADORA1, OR6A2, ZNF462, AP3S2, MMRN2, ZNF883, NUP133, DTD2, JOSD2, IGF1, PGBD4, IQCC, DERA, KNSTRN, UNC13A, TPST1, SLIT3,
FAM24B, NRIP2, IKZF3, PSMA5, MMP3, PAQR6, ESR1, RPS6KA2, SPIRE2, ZNF169, KPNA6, GRB2, GMDS, SUMF1, ABCB6, VOPP1, PPP1R14A, XPO6, SUZ12, CRBN, CCDC85A, TTC17, PDZD7, NTM, CTSA
